Gene set: CRCGN014_HEPG2_3H:J24
Species: Homo sapiens
Database: Harmonizome dataset Carcinogenome Chemical Perturbation Carcinogenicity Signatures
Description: potassium 1h-indol-3-yl sulfate 21.71 um perturbation at 3 h in HEPG2 (Carcinogenome)
Set type: small molecule perturbation
Association: gene-small molecule perturbation associations by differential expression of gene following small molecule perturbation
Measurement: gene expression by L1000 assay

Increased expression (33):
- STIMATE (STIM activating enhancer)
- CIAO3 (cytosolic iron-sulfur assembly component 3)
- P4HTM (prolyl 4-hydroxylase, transmembrane)
- GNAI1 (G protein subunit alpha i1)
- NUDT9 (nudix hydrolase 9)
- RFNG (RFNG O-fucosylpeptide 3-beta-N-acetylglucosaminyltransferase)
- SMARCD2 (SWI/SNF related BAF chromatin remodeling complex subunit D2)
- RAP1GAP (RAP1 GTPase activating protein)
- SRC (SRC proto-oncogene, non-receptor tyrosine kinase)
- MAMLD1 (mastermind like domain containing 1)
- PPARG (peroxisome proliferator activated receptor gamma)
- CCDC86 (coiled-coil domain containing 86)
- CXCL2 (C-X-C motif chemokine ligand 2)
- TXNRD1 (thioredoxin reductase 1)
- AMDHD2 (amidohydrolase domain containing 2)
- CDC25B (cell division cycle 25B)
- INPP1 (inositol polyphosphate-1-phosphatase)
- UBQLN2 (ubiquilin 2)
- SAA2 (serum amyloid A2)
- MAP7 (microtubule associated protein 7)
- E2F2 (E2F transcription factor 2)
- ABHD6 (abhydrolase domain containing 6, acylglycerol lipase)
- INPP4B (inositol polyphosphate-4-phosphatase type II B)
- PTK2 (protein tyrosine kinase 2)
- CYTH1 (cytohesin 1)
- ITIH3 (inter-alpha-trypsin inhibitor heavy chain 3)
- HPS4 (HPS4 biogenesis of lysosomal organelles complex 3 subunit 2)
- CYCS (cytochrome c, somatic)
- HEXB (hexosaminidase subunit beta)
- POLR1D (RNA polymerase I and III subunit D)
- UGDH (UDP-glucose 6-dehydrogenase)
- LOC122526780 (uncharacterized LOC122526780)
- RRS1 (regulator of ribosome synthesis 1)

Decreased expression (22):
LDHD, CCNB2, ZNF586, ARID5B, OXA1L, TRIB3, NT5DC2, HACD3, BPHL, IARS2, GNAS, TLR4, YME1L1, VAT1, IDH2, RAI14, HERPUD1, RPL3L, COL17A1, DENND2A, HLA-DMA, TDP1
